Organism: Mus musculus
Source: Enrichr library RNAseq Automatic GEO Signatures Mouse
Set type: genes differentially expressed between conditions of a GEO RNA-seq study

Up-regulated or higher (250):
Adamts17, Adamts3, Adk, Aff4, Aldh5a1, Ankle2, Ankmy2, Apaf1, Arfip1, Arhgap12, Armcx3, Arsb, Asph, Atat1, Atm, Atp11b, Auh, Baz2a, BC024139, Bcas3, Bcl7a, Bex3, Bhlhb9, Birc6, Bltp1,
Brd3, Ca14, Cacna1e, Cap2, Cbx1, Cbx5, Ccdc127, Ccng2, Cdc27, Cdc50a, Cdh6, Cenpc1, Cfap53, Chmp5, Clint1, Cmas, Cnbp, Cnot6, CR974586.6, Crls1, Csrnp2, Csrnp3, Ctbp2, Ctdspl2, Ctsf,
Cyfip2, D630045J12Rik, Dcaf11, Dcp2, Ddr2, Ddx1, Dennd11, Dhx15, Dlat, Dnajb5, Dpf2, Drp2, Dr1, Draxin, Dst, Dynll2, Efhd2, Egln3, Eif4ebp2, Elovl5, Eml1, Eml4, Enho, Epha3, Erh,
Erhrt-ps, Fam171a1, Fam91a1, Fat3, Fat4, Fbn1, Fbn2, Fcf1, Fer, Fezf2, Frrs1l, Fubp1, Gabarap, Gars1, Gas7, Gatd3a, Gm21854, Gmps, Gna13, Gnaq, Gpbp1l1, Gspt1, Hadhb, Hdgf, Herc1,
Hnrnpul2, Hs2st1, Hs3st5, Hspa1l, Idh2, Idi1, Ids, Igsf11, Ilkap, Impdh2, Impdh2-ps, Ing1, Ipmk, Isca1, Kcna1, Kcnq3, Kcnv1, Kctd12, Larp4b, Ldb2, Ldha, Lingo1, Lmnb1, Lonrf1, Lratd1,
Lratd2, Lrp12, Lrrc8b, Mapk14, Max, Mdk, Mest, Mgat5, Minar2, Mkrn1, Mmd, Mmp14, Mrfap1, Msantd4, Myo1b, Myo5a, Ncald, Nckap5, Nek9, Nell2, Nin, Nlgn1, Nme4, Nono, Nudt10,
Nup133, Oprl1, Otud7b, Pabir1, Pag1, Pcbp1, Pcdha11, Pcdha9, Pcmtd2, Pcp4, Pcyox1, Phf20, Phtf1, Pianp, Pias2, Pitpnc1, Plekha8, Plk2, Poglut1, Rpa2, Polr2b, Ppp2r2b, Ppp6c, Mbp, Prkar1a,
Prkar2a, Prmt3, Prr18, Pspc1, Ptges3, Ptges3-ps, Rab18, Rab3ip, Rad21, Rbm17, Rbpj, Rem2, Rfc4, Rhebl1, Rnf112, Rnf2, RP23-220F20.2, Rprd1a, Rps6ka5, S100pbp, Sacs, Scg3, Scn3a, Scn3b, Scpep1,
Septin11, Sfrp1, Slain2, Slc30a5, Slc36a4, Slc39a10, Slc39a9, Smarce1, Snrpn, St6gal1, Stk38, Stradb, Syne2, Sypl2, Tbc1d30, Tcp1, Thap12, Tiam2, Timp2, Tlk2, Tmem169, Tmem44, Tmem70, Tnfrsf21, Tnr,
Topors, Tpm3, Tpst1, Tsen15, Tspan6, Tspyl2, Ttc33, Ube2n, Ube3c, Ubl4a, Ubl5, Ubtd2, Ugdh, Uqcc3, Uqcrh, Usp3, Usp47, Vldlr, Vrk1, Wdr12, Ybx3, Ywhab, Zeb2, Zfp655, Znrf2

Down-regulated or lower (250):
1110059E24Rik, Abca7, Abhd5, Acly, Adipor1, Adipor2, Ado, Aen, Afap1, Aff2, Ahcyl2, Als2, Amz2, Ankrd52, Anxa5, Ap3s2, Apba1, Aprt, Arl5b, Ascc2, Atg12, Atmin, Atp2b2, Bbx, Bcl2l13,
Bop1, Btg2, Cacng2, Cadps, Camta1, Capns1, Ccdc91, Ccdc92, Ccnd3, Cdh13, Cdh4, Cdk16, Celf4, Cep41, Cfap97, Chmp1a, Ciao1, Ciapin1, Cipc, Cmpk1, Cnot11, Coa5, Cox10, Crcp, Crkl,
Cyp51, Dcps, Dctn5, Dcun1d2, Dcx, Ddx17, Degs2, Dennd5a, Dnajc13, Dnm2, Dpp9, Efnb2, Ehd3, Eif1a, Elavl1, Elavl4, Elmod1, Entpd4, Entpd4b, Epdr1, Eri1, Erlin2, Evl, Fam217b, Fam78b,
Fhip2b, Fkrp, Gabarapl2, Galnt18, Ganab, Gga2, Glul, Gm5113, Gne, Gosr2, Gpt2, Gys1, H1f0, H3c15, Hmg20a, Hspa4, Hsph1, Hunk, Dap, Igf1r, Igf2bp2, Igf2r, Il17ra, Itgb1, Itm2b,
Jazf1, Katnal1, Kif21a, Kif21b, Kitl, Klc2, Klhl28, Kpna1, Kpna6, L3mbtl3, Lamc1, Lasp1, Leprot, Lig3, Limd1, Lrrc8d, Lsm11, Map3k13, Mapda, Mapk6, Mat2b, Meis2, Mief1, Mllt1, Mrm1,
Mvb12b, Myh9, Nab1, Napb, Natd1, Ndfip2, Nfs1, Nipal3, Nlk, Nol4l, Nr0b1, Nras, Nsf, Nubp2, Ogdh, Otud7a, Oxr1, Pak2, Pcdh7, Pcgf3, Pcyt1b, Pde7a, Pdha1, Pdia6, Pdpk1,
Phf21b, Pkp4, Pogk, Ppm1e, Ppp1r3d, Prdm4, Prkaa1, Prkag2, Prkx, Prnp, Prokr2, Prpf31, Prr14l, Ptbp3, Rab3d, Rab6b, Rad23b, Ralbp1, Rbbp7, Reep3, Rgma, Rhbdd3, Rhobtb2, Rnf10, Rnf38,
Rpl29, Scn2b, Scrt2, Sec13, Sec31a, Seh1l, Sema6d, Sez6l, Sfmbt2, Sh3bgrl2, Sirt6, Slc25a38, Slc25a46, Slc45a4, Slco5a1, Smim10l1, Smug1, Snrk, Sptbn1, Ssr1, St6gal2, St8sia1, Stac2, Stc1, Stk40,
Syt4, Tada3, Tbc1d9, Tbc1d9b, Tceanc, Tes, Tex2, Tfdp2, Tgoln1, Thop1, Tigar, Tiprl, Tmcc1, Tmem200a, Tmem9b, Trak2, Trank1, Tuba4a, Ube2g2, Ube2j1, Ube3b, Ubfd1, Ublcp1, Ubtd1, Ulk1,
Unc13b, Uqcrq, Usp31, Vat1, Vps26c, Vps33a, Vsig10l, Wdr41, Wdtc1, Wnk1, Wnt7b, Xiap, Xkr7, Zfand3, Zfp113, Zfp13, Zfp213, Zfp251, Zfp275, Zfp35, Zfp580, Zfp618, Zfp664, Zhx1, Zkscan8

Gene list: Electroporated 48 Circslc45A4 Slc45A4 GSE124000 2
Study: GSE124000
